# CRCGN017_MCF10A.WT.HP_24H:L04

Organism: Homo sapiens
Source: Harmonizome dataset Carcinogenome Chemical Perturbation Carcinogenicity Signatures
Set type: small molecule perturbation
Association: gene-small molecule perturbation associations by differential expression of gene following small molecule perturbation
Measurement: gene expression by L1000 assay

bromoethane 100.8 um perturbation at 24 h in MCF10A.WT.HP (Carcinogenome)

Increased expression (10):
CNRIP1, ACAA1, FIS1, SNAP25, CCL2, SQOR, METRN, GNA15, CCDC92, PRR15L

Decreased expression (16):
- MRPS2 (mitochondrial ribosomal protein S2)
- LDHD (lactate dehydrogenase D)
- TSPAN4 (tetraspanin 4)
- HSPA8 (heat shock protein family A (Hsp70) member 8)
- CLTB (clathrin light chain B)
- HS2ST1 (heparan sulfate 2-O-sulfotransferase 1)
- GDF15 (growth differentiation factor 15)
- ANKRD10 (ankyrin repeat domain 10)
- THAP11 (THAP domain containing 11)
- PAEP (progestagen associated endometrial protein)
- ARID4A (AT-rich interaction domain 4A)
- OXA1L (OXA1L mitochondrial inner membrane insertase)
- KRT14 (keratin 14)
- ATG3 (autophagy related 3)
- SPRY4 (sprouty RTK signaling antagonist 4)
- IGFBP4 (insulin like growth factor binding protein 4)
